Gene set: CRCGN016_MCF10A.TP53.M_24H:L03
Species: Homo sapiens
Database: Harmonizome dataset Carcinogenome Chemical Perturbation Carcinogenicity Signatures
Description: sorbic-acid 11.03 um perturbation at 24 h in MCF10A.TP53.M (Carcinogenome)
Set type: small molecule perturbation
Association: gene-small molecule perturbation associations by differential expression of gene following small molecule perturbation
Measurement: gene expression by L1000 assay

Increased expression (25):
TXNL4B, TGFB3, SNAP25, RPL39L, MNAT1, PIK3C2B, ATG7, NUDT2, CAMK2N1, NEFH, RGS18, FZD1, GNG4, BEX2, BCCIP, CALCRL, MEIS2, GNA15, EIF2B3, FANCG, IL9, PDE8B, SNAI2, ARHGEF28, ANKEF1

Decreased expression (40):
- IARS2 (isoleucyl-tRNA synthetase 2, mitochondrial)
- RNF167 (ring finger protein 167)
- PMM2 (phosphomannomutase 2)
- NGRN (neugrin, neurite outgrowth associated)
- GNAS (GNAS complex locus)
- MSN (moesin)
- ATP5F1E (ATP synthase F1 subunit epsilon)
- PFN1 (profilin 1)
- PCCB (propionyl-CoA carboxylase subunit beta)
- GDF15 (growth differentiation factor 15)
- KBTBD2 (kelch repeat and BTB domain containing 2)
- SRP9 (signal recognition particle 9)
- H3-3A (H3.3 histone A)
- LSM5 (LSM5 homolog, U6 small nuclear RNA and mRNA degradation associated)
- HAT1 (histone acetyltransferase 1)
- PPP2R5E (protein phosphatase 2 regulatory subunit B'epsilon)
- RPL38 (ribosomal protein L38)
- COX7A2 (cytochrome c oxidase subunit 7A2)
- THNSL2 (threonine synthase like 2)
- NDUFB1 (NADH:ubiquinone oxidoreductase subunit B1)
- SNRPG (small nuclear ribonucleoprotein polypeptide G)
- LAGE3 (L antigen family member 3)
- ASL (argininosuccinate lyase)
- RPN2 (ribophorin II)
- RPL34 (ribosomal protein L34)
- KCNK1 (potassium two pore domain channel subfamily K member 1)
- MSMO1 (methylsterol monooxygenase 1)
- ATRAID (all-trans retinoic acid induced differentiation factor)
- ATP5ME (ATP synthase membrane subunit e)
- GTF2H5 (general transcription factor IIH subunit 5)
- SSBP1 (single stranded DNA binding protein 1)
- COXFA4 (cytochrome c oxidase associated subunit FA4)
- TIMM8B (translocase of inner mitochondrial membrane 8 homolog B)
- SPCS1 (signal peptidase complex subunit 1)
- ATP5IF1 (ATP synthase inhibitory factor subunit 1)
- ATP6V0E2 (ATPase H+ transporting V0 subunit e2)
- RPLP2 (ribosomal protein lateral stalk subunit P2)
- ARL6IP5 (ARF like GTPase 6 interacting protein 5)
- PHYH (phytanoyl-CoA 2-hydroxylase)
- CASP3 (caspase 3)
